# Hichip endometrial drivers encoded interacting, PMC6826789 (Table4)

Organism: Homo sapiens
Source: Enrichr library Table Mining of CRISPR Studies
Set type: hits from tables of published CRISPR screens

Genes (26):
- TP53 (tumor protein p53)
- FOXA2 (forkhead box A2)
- PTEN (phosphatase and tensin homolog)
- CCND1 (cyclin D1)
- MYCN (MYCN proto-oncogene, bHLH transcription factor)
- KANSL1 (KAT8 regulatory NSL complex subunit 1)
- ATR (ATR checkpoint kinase)
- ERBB3 (erb-b2 receptor tyrosine kinase 3)
- CHD4 (chromodomain helicase DNA binding protein 4)
- METTL14 (methyltransferase 14, N6-adenosine-methyltransferase non-catalytic subunit)
- ERBB2 (erb-b2 receptor tyrosine kinase 2)
- FBXW7 (F-box and WD repeat domain containing 7)
- CTNNB1 (catenin beta 1)
- AKT1 (AKT serine/threonine kinase 1)
- DICER1 (dicer 1, ribonuclease III)
- MAX (MYC associated transcriptional regulator X)
- PIK3R2 (phosphoinositide-3-kinase regulatory subunit 2)
- ESR1 (estrogen receptor 1)
- NRIP1 (nuclear receptor interacting protein 1)
- FGFR2 (fibroblast growth factor receptor 2)
- TAF1 (TATA-box binding protein associated factor 1)
- EP300 (EP300 lysine acetyltransferase)
- TAB3 (TGF-beta activated kinase 1 (MAP3K7) binding protein 3)
- CHD3 (chromodomain helicase DNA binding protein 3)
- ATM (ATM serine/threonine kinase)
- RB1 (RB transcriptional corepressor 1)

Study: PMC6826789
